Gene list: Acetazolamide-250 mg/kg in Corn Oil-Rat-Kidney-3d
Species: Rattus norvegicus
Database: Enrichr library DrugMatrix
Set type: genes differentially expressed in rat or human cells and tissues after a compound
Resource: https://ntp.niehs.nih.gov/drugmatrix/

Up-regulated or higher (261):
Rexo2, Arf5, Gng13, Ltap1, Gstp1, Psmb3, Mrpl53, Zfp746, Tmem116, Rpl32, Emc10, Cldnd1, Zfand6, Ctsh, Trappc6a, Ces1c, Urod, Txndc15, Akr1b1, Abhd8, Jade1, Popdc2, Picalm, Pfdn1, Psme1,
Tmbim6, Amacr, Tfrc, Eif2s2, Osgin1, Psmb7, Selenof, Wfdc2, Skic8, Mrpl9, Capn15, Ldhal1, Acads, Tmed7, Mrpl21, Cd40, Inmt, Bbs2, Capg, Stx7, Bcl7c, Katnbl1, Cib1, Txnl4b, Kcna2,
Slco1a1, Ddit4l, Lsm14a, Swi5, Pnrc2, Eef1b2, Hspe1, Tmem205, Gucy1b2, Zfp260, Dcxr, Rpl10, Prlr, Golt1b, Samm50, Umod, Tagln2, Smagp, Atp6v1f, Retsat, Ibsp, Hprt1, Selenoh, Khk, Vegfa,
Hmga2, Lage3, Mrpl14, Tspan8, Prodh2, Gbe1, Ldha, Psma6, Rbp1, Rrp7a, Tmem208, Tff3, Cox7a2l, Arl2bp, Grpel1, Ppa1, Zfp469, Ppp1r1a, Imp4, Vps51, Eif4a1, Adra1b, Dnaja2, Septin2, Trmt2a,
Atp6v0b, Ggh, Kif15, Ndufs7, Srsf5, Hbs1l, Rps15, Mcrip2, Ppie, Tmem147, Abhd17c, Bola1, Tpd52l1, Sertad1, Pfdn5, Rpsa, Cnn3, Odc1, Isoc2b, Hdac6, Yipf1, Pop5, Snrnp27, Dcn, LOC103690178,
Spp2, Ephx2, Nudt14, Mat2b, Slco1a8, Pebp1, Rarres2, Tnf, Rpl13a, Psmb4, Gclm, Faap24, Dusp2, Acyp1, Vamp4, Ciao2a, Chek1, Fgf1, Hrk, Cbr4, Atp5pb, Atp1a3, Nap1l4, Rab11a, Sub1,
Hnmt, Dpp4, Tmem223, Echs1, Ppp1r1b, Plin3, Crb3, Timm21, Scn1a, Ndufb8, Abt1, Txndc12, Cmbl, Mrps23, Psma5, Ssrp1, Nit2, LOC302085, Lrrc42, Cdo1, Atp5mc2, Slc38a3, Uqcc2, Cltrn, Pth2r,
Stn1, Pex5, Cox14, Psmc2, Rpl35a, Rps17, Mgat3, Ddi2, Chst10, S100a4, UGT1A6, Wdr11, Use1, Tacr1, Pbld1, Amfr, Prpsap2, Ankrd13c, Comt, Slc25a25, Gnmt, Ntmt1, Eif2s1, Sod1, Tbca,
Lyz2, Mrps33, Hsd17b10, Yrdc, Mrpl16, Sult1c2a, Mgst1, Slc2a5, Anxa1, Sars1, Slc22a12, Diaph1, Ghdc, Gnpnat1, Fxyd2, Rab29, S100a1, Rps3a, Pgap6, Naxe, Bdh2, Gamt, Slc7a12, Cryab, Hpgd,
Ndufv2, Baat, Mccc1, Cnppd1, Scoc, Tollip, B3GNT1, Nsmce1, Adprs, Nupr1, Cd63, Kdelr1, Rps10, Ftcd, Erlin1, Spcs3, Gdi2, Srbd1, Pklr, Urm1, C18h18orf32, Fahd2a, Pck1, Tpd52l2, Mrps5,
Ivd, Gchfr, Polr2g, Sar1b, Prp2, RGD1565157, Cyp2e1, C1h11orf58, Atp5mc1, Washc3, Srrm2

Down-regulated or lower (339):
Abca2, Abhd14b, Acaa1b, Acaa2, Acadm, Acox1, Acsm2, Acss2, Acta2, Acy1, Adi1, Adora3, Agxt2, Ahcy, Ak3, Akr1a1, Ankrd10, Anpep, Ap2m1, Arid2, Arl8b, Atp1b1, Atp5f1a, Atp5mc3, Atp5mf,
Atp6ap2, Atp6v1a, Atp6v1c1, Atrnl1, Bcap31, Bckdk, Bex3, Bkgd, Bola3, Bpnt1, Bri3, Bsg, Btbd1, C13h1orf115, C1qbp, Calb1, Calml4, Camk2n1, Cbs, Cbx6, Ccdc47, Ccl2, Cd74, Cfl1, Chchd3,
Churc1, Cisd1, Cisd3, Clp1, Clpx, Cltc, Cnot2, Coa5, Col4a1, Col6a3, Copa, Copb2, Cope, Cops9, Cotl1, Cox7b, Cpq, Crat, Crtap, Crym, Cryz, Csde1, Ctbp1, Ctdsp1, Cx3cl1,
Cxxc5, Cyb5a, Cycs, Ddc, Degs1, Dek, Dgkg, Dhtkd1, Dio1, Dlat, Dpp7, Dram2, Dus1l, Dusp3, Eci3, Egf, Egln1, Ehd1, Ehhadh, Eif5, Enpep, Ep300, Epcam, Eps8, Ethe1,
Fads1, Fbln5, Fbp1, Fbxw11, Fbxw5, Fdx2, Fem1b, Fhl1, Fibp, Flna, Fmo1, Furin, G6pc1, Gadd45a, Galnt11, Gatad1, Gatm, Glb1, Glmp, Glul, Gnptg, Gpx3, Grn, Gsta2, Gsta3,
Gstt3, H1f0, Hacd2, Hadh, Hadhb, Hand1, Hao2, Hcfc1r1, Hexa, HIST1H4B, Hmgn1, Hnrnpk, Hsbp1, Hsd11b2, Hspa5, Hspa8, Htra1, Igfbp3, Igfbp5, Igsf11, Immt, Ip6k1, Irak2, Irf2bpl, Itm2c,
Ivns1abp, Kiaa1191, Pnp, Kmo, Krt7, Lamp1, Ldhb, LOC685548, LOC690109, Lrp2, Lrpap1, Ltbp4, Lyplal1, Maf, Manba, Map3k12, Me1, Med25, Minpp1, Mpc1, Mpp1, Mpst, Mrfap1, Mrps16, Mrps7,
Msmo1, Mtarc2, Mtch2, Mxd4, Myh9, Ncbp1, Ndrg1, Ndufa5, Ndufaf8, Ndufb5, Nedd4, Neurl2, Nfe2l2, Nherf1, Nid2, Nipsnap1, Nit1, Nlgn2, Nnt, Npm1, Nrep, Os9, Osbpl9, Oxa1l, Pabir1,
Pacc1, Pah, Palm2akap2, Park7, Parp16, Pcbp1, Pdcd6ip, Pgk1, Pgrmc1, Phb2, Phpt1, Plac8, Plpbp, Plpp3, Pnpla2, Pnrc1, Ppfibp1, Ppp1r18, Ppp2r1b, Ppp2r5c, Prdx1, Prelid1, Prph, Psat1, Psmd2,
Psmd4, Psph, Ptcd3, Ptpn13, Pyroxd2, Rab11b, Rab11fip3, Rab2b, Rbbp7, Rbm8a, Ren, RGD1561181, RGD1564906, Rida, Rnasek, Rnf10, Rnf5, Rnf7, Rpl10a, Rpl12, Rpl6, Rps11, Rps19, Rps6, Rps8,
Rraga, RT1-Da, Rtl8a, Sae1, Sc5d, Scamp2, Scnm1, Scp2, Sdcbp, Selenop, Sephs1, Sephs2, Septin4, Serp1, Sert1, Sesn1, Sf3b2, Sgta, Slc16a1, Slc17a5, Slc19a1, Slc22a1, Slc22a18, Slc22a2, Slc22a5,
Slc25a3, Slc25a30, Slc27a2, Slc29a3, Slc37a4, Slc39a8, Slc3a1, Slc4a4, Slc6a8, Slc7a7, Smpd1, Snw1, Snx3, Snx5, Sostdc1, Sparc, Sptbn1, Stip1, Sumo3, Sypl1, Tagln, Taldo1, Tardbp, Tcea3, Tcp1,
Tgm2, Thada, Timm17a, Tln1, Tm9sf1, Tmed10, Tmed2, Tmem150a, Tmem214, Tmem41a, Tmlhe, Tns1, Tpcn1, Tpm4, Tpp1, Tpt1, Trappc1, Trim35, Tsc22d1, Tsen34, Tst, Tuba1b, Tubb4b, Txn1, Txnip,
Ubqln1, Uck1, Ugdh, Upb1, Uqcrc2, Uqcrh, Vdac2, Vdac3, Vps29, Wbp2, Wdfy1, Wsb2, Xylb, Zfp36l1
